# AB-17-WP43_0.1uM

Organism: Homo sapiens
Source: Harmonizome dataset NIBR DRUG-seq U2OS MoA Box Gene Expression Profiles
Set type: drug perturbation
Association: gene-drug perturbation associations by differential expression of gene following drug perturbation
Measurement: gene expression by RNA-seq

Dose=0.1uM, Loperamide, mu-Opioid Agonists targeting OPRM1 (Novartis, 3955)

Increased expression (205):
ATOX1, NDUFB10, FKBP1A, SNRPA, CCT7, RPL18A, UBE2C, MYL6, EIF5AL1, SSNA1, COX8A, POLR2E, RPS15, RPL18, KRT17, RPL37A, RABAC1, PRRX2, MFAP2, SNRPB, PAFAH1B3, PRPF8, TBCB, BCAR1, PHPT1,
AP2S1, HMGA1, HSPB1, HSD17B10, SEC61A1, TMEM9, PPP4C, KRT8, VPS28, LMNA, NAA10, TIMM17B, ROMO1, C12orf57, EIF3G, DNLZ, PTOV1, RPS5, GSDMD, NTHL1, PPDPF, SCAND1, PDZD2, CYBC1, RPL15,
RPL28, LSM7, FAM50A, NDUFA11, INTS11, LCE1E, TPM2, RPLP2, NDUFS7, DAZAP1, CCND3, BLVRB, PSMC3, DHPS, RPS27, TMEM109, GPC1, HYAL2, NT5C, ASPSCR1, TMEM205, UQCC3, PRMT2, FKBP2, GUK1,
YDJC, TNNI3, SERP1, ECI1, SPATA33, COG4, MICOS13, COMMD4, MVP, SERTAD3, RPLP0, MAP7D1, NDUFA9, TIMP1, PSMD3, RBM38, UBA1, BAG6, EDF1, PCOLCE, AP1M1, TRAF7, CAMK1, SLC22A17, HLA-E,
SSC4D, KEAP1, NDUFA13, INTS1, ASL, TP53I3, TAGLN, HSPBP1, UNC13D, POLR2F, NUDT1, NPPC, MRPL54, CST3, MPG, FOSB, NUCB1, MICALL1, ARL2, NDUFA3, DYNLRB1, PLXNB2, SYNPO, TOM1, GAPDH,
E4F1, PMM1, KIF22, THOC6, VPS4A, DOK7, SYNGR1, UBB, AXL, MSRB1, LGALS1, MTLN, PTCD1, PPP1R9B, WASF2, WDR46, CTSD, MOGS, ALKBH7, COXFA4L3, DDAH2, TGM2, MAP2K2, METRNL, NOC4L,
PLAC8, FTL, MED25, RANBP3, METRN, ANAPC11, TMED1, BUD31, AIFM2, PSMB6, RNASEK, PLEKHG3, ROGDI, POLR2J, ABHD14A-ACY1, CDC20, TIMM50, RASSF7, PLEC, ACAP1, SHISA5, RNF138, WDR62, TEDC1, CHMP6,
HEY1, GPNMB, FASN, IMPDH1, ZFPL1, CSNK1E, CD320, SAA2, TMEM147, EPN1, PGP, CDKN1C, AURKAIP1, CKB, F12, TSPAN9, MZT2B, MFSD2B, JOSD2, MAPK12, PHGDH, P3H1, DBNL, DDIT4, RBP1,
HCFC1R1, MDK, MRPL40, ARC, TUFM

Decreased expression (593):
C11orf58 NFATC3 SFXN1 TPT1 ERH SPC25 RWDD1 SRP9 DDX10 ARF4 TYMS YME1L1 PIGC SRSF3 THOC7 RCAN2 SH3KBP1 RPS6 ACTG1 WDR59 NRAS EIF4G2 GTF3A ASB8 STAT2
LSM5 RBM19 FAM171A1 MKRN2 RPL12 EEF1A1 SEC11A RAB5IF TEFM NCBP2AS2 RCOR3 SRSF2 ZNHIT3 MED13 GMFB FOXF2 RHOBTB3 FTH1 SRSF9 NHSL2 RBM17 AKIRIN1 TMEM126B EGFL7 RAB4A
USP34 OLA1 RPL7 GOLT1A MOCS3 ARL6IP1 TMEM170A RNF11 TSPYL1 RAN CPNE3 RPS3A PPP2R5E BLOC1S4 RPL5 PTS UBFD1 WNK1 EIF1 ARIH2 UBA2 XRCC5 SEPTIN2 NOL11 TCP1
NME7 TRAM1 CEP78 MTHFD2 TPD52 ZXDB SSR3 SLC35F2 YBX1 API5 AK8 PDIA3 DPM1 TMED10 PPP1CC SET ADCY8 TPM1 TUBB6 PDIA6 PNMA1 CLCN3 HINT3 RPL4 TMEM41B
ATPAF1 SKA2 MSL3 EIF3L KIAA1191 COX18 PPCS LDHA PGK1 ANKLE2 GLRX5 PPA1 EPB41L3 CD9 STK17A ZNF22 PCLAF NDN PTPN2 PCLO NAPRT JPT2 BEX2 PRKCH ABHD10
LITAF RAC2 VPS4B CCZ1B ANAPC1 CNBP EBNA1BP2 CHORDC1 RAB32 RPL23 AZIN1 HMMR CCDC51 EIF2AK1 CCNQ TMEM98 CAPZA1 CNOT8 PON2 ERCC8 HADH VDAC1 LDHB RAB29 FUT8
PMPCB C11orf71 CTNNA1 YIPF4 CDC42 YWHAG ETFA SPNS1 NPM1 SRP14 MAGEA12 SERTAD4 EIF4A2 SFPQ PET117 SNX18 DCAF12 AZIN2 RTL8A TUBA1C NDUFB3 SACK1D COMMD2 PANK4 MPLKIP
NOAZFP RPIA GNPNAT1 DHRS2 SMC4 NDC1 DDX6 CIAO2A RNASE7 BOD1 SND1 MORF4L2 RPL9 RIN2 SRSF7 ANXA5 YWHAQ PHLPP1 APEX1 TMED2 RRAGA MRPL48 YBX3 TRIM37 CERK
PHF20L1 RBBP6 AK1 CTPS1 DYNC1LI1 TOMM5 PTGES3 UQCRH FAM156B SURF4 DEPDC5 AOX1 MAGEA8 RBBP8 PIGM UHMK1 CSTF1 GCLC LRTOMT SF1 ELAVL1 SLC39A11 PRRC1 MFF WDR26
OTULIN CNOT1 GNA13 PIP5K1A SPTLC2 HINT1 GDI2 DNAJC3 ATP5PF GLCE MAPK1IP1L NPR2 EIF3M NOLC1 HEMK1 ILF2 PDLIM1 OSBP ANKH TRNT1 CASC3 GNA12 ZNF24 CSTF2 KIF4A
LAMTOR5 METTL4 OAT TMEM243 YY1 HSBP1 MTCH2 REXO2 SAR1A CDYL2 TOP1 PSRC1 ZCCHC17 SP100 CEP55 NLRP2B PCMT1 POTEF HAT1 ARL3 ARPC2 UBE2V2 NCK2 RPL17-C18orf32 MAGEA3
CYCS MALSU1 GNL3 CAP1 C8orf88 NCBP1 CFH AHCY MRPS6 SH3BGRL FUNDC2 CALU VIM RPS12 UGGT1 AKR1B1 UBE2E3 RPS8 TAF11 URB1 CEP57 HACD3 MCFD2 C17orf58 TTC3
ANAPC13 B2M SMC6 COA1 ITGBL1 GOLT1B ETAA1 AGK FANCC ZMYM4 USP14 B4GALT3 MGST1 ITSN2 EIF2S1 MPC2 PABPC4 TRA2B TRMT5 MED27 PTPRK PRDX3 SRSF10 S100A10 MAP3K4
DERL2 PIN4 SLBP TMEM39A NEK2 CLPX TRIAP1 SVIP COX17 TRAF5 PSMG1 OSBPL9 HOXA10 LRRC37B LAP3 DUSP12 CNNM2 HNRNPC UQCRQ GTF2F2 UNK USP1 KNSTRN TMSB10 FERMT2
RAB6A TRIM32 VKORC1L1 DONSON GTF2A2 UBE2K RPL22 USP6NL KPNA3 TMEM230 ISCA1 SELENOT AP3B1 ARPP19 MACF1 DHRS7 DCTN4 TAF13 DDX17 WASHC2A TSPYL5 RPS23 FHL2 RWDD2B KHDRBS1
EIF1AX GPN1 MORF4L1 C18orf32 ZC3HC1 TOR1B ALG8 EEF1E1 ALG5 CDH2 APBB2 TXNDC17 PTPN21 TBC1D2B GFM1 SYMPK GGCT PLAU ANXA4 EIF4EBP2 TPBG PTPN12 CCN2 DYNLL1 SUCLA2
MFAP3L TMEM14B STXBP1 CTNNAL1 PHLDB2 TMEM106B SYF2 FOXD1 MCM8 SUCO PIGW SPARC BTBD1 MOB3B UBXN11 GMPR2 PRKRA RIOK3 ZNF416 AAGAB ITGAE PSMD6 EIF4H PRKCQ RBX1
DCTN6 ADNP SERF2 TYW2 COASY MRPL19 USP28 TRIM35 HNRNPF SRR MYCBP GOLGA4 ACSL3 YES1 CAV1 HIF1A ERO1A ZNF639 HIGD1A KTN1 SRP72 ERBIN CEBPG SCAF11 LSM14A
PSMA1 DGUOK GART DPH5 UNC50 DLGAP5 CHCHD1 BTN3A3 PEBP1 GINS1 SH3BP4 RPL23A RNF103-CHMP3 SAP18 PRPSAP2 KPNA2 SPAG5 ISCU UBE2N ZWILCH HMGB1 CMTM3 JAZF1 HSPD1 DAB2IP
COPRS MAP2K1 COA4 PHTF2 FANCD2 PHLDA1 MXI1 MMS19 PXMP2 SLC25A2 MRPL15 POLR3G LEPROTL1 PPY CLPTM1L ENDOD1 KCTD17 MIMS1 LMCD1 HNRNPR BEST1 HHAT CNOT7 STK4 CFDP1
CCT6A PDCD6IP C14orf119 SELENOH RPL26 PPM1N ECI2 TENM2 PDCD5 TBP DNAJA1 IFT46 SLC25A21 PSMB1 CMTM4 NCKAP1 CD109 ZFP64 CHRNB1 FEZ2 CKAP2 SMNDC1 HSPA12A CDKN2C PPP3CA
U2AF1L4 AUTS2 NCOA4 CEP250 ALG2 E2F6 BTN2A1 NFASC SRFBP1 PTCD3 GOSR1 SURF2 UBE4B TCF7L1 ZC3H7A TPMT TFB1M RPL27A C2orf68 DSN1 RIOX1 TCEAL8 TRIP13 ZNF687 LRP12
ECD NAB1 APMAP ANP32A IDI1 PID1 SOD1 FBXO11 C20orf96 CDC25C GLIPR1 SLC9A8 SNX5 ZNF778 NEFL SLC71A1 COX5A PDCD2L AOPEP ALDH9A1 SEC22B OXSR1 RAB21 CD99 ENTR1
RNF213 PRKD3 PSMA2 DNAJB11 EIF5 GRAMD4 TAF7 MRPS23 PPM1D SOCS6 RPL36A-HNRNPH2 EIF2B1 ATP1B3 B4GALT1 ROCK1 NCOA6 WHR1 LGALS3

Link: https://pubchem.ncbi.nlm.nih.gov/compound/3955
